# CPC001 VCAP 6H-caffeic acid phenethyl ester-10.0

Organism: Homo sapiens
Source: Enrichr library LINCS L1000 Chem Pert
Set type: genes differentially expressed after treatment with a drug or compound
Resource: https://clue.io/

Up-regulated or higher (27):
- CASKIN2 (CASK interacting protein 2)
- CD81 (CD81 molecule)
- TLCD3A (TLC domain containing 3A)
- CRTAP (cartilage associated protein)
- DICER1 (dicer 1, ribonuclease III)
- ALDOB (aldolase, fructose-bisphosphate B)
- NOTCH1 (notch receptor 1)
- SYNGR3 (synaptogyrin 3)
- SYK (spleen associated tyrosine kinase)
- JUN (Jun proto-oncogene, AP-1 transcription factor subunit)
- PPIA (peptidylprolyl isomerase A)
- PPFIBP2 (PPFIB scaffold protein 2)
- PTK2B (protein tyrosine kinase 2 beta)
- HNRNPA3 (heterogeneous nuclear ribonucleoprotein A3)
- ASIC2 (acid sensing ion channel subunit 2)
- HAVCR1 (hepatitis A virus cellular receptor 1)
- DNAJC6 (DnaJ heat shock protein family (Hsp40) member C6)
- PTGDR (prostaglandin D2 receptor)
- CLN3 (CLN3 lysosomal/endosomal transmembrane protein, battenin)
- AKR1C3 (aldo-keto reductase family 1 member C3)
- PCMT1 (protein-L-isoaspartate (D-aspartate) O-methyltransferase)
- DBH (dopamine beta-hydroxylase)
- ADH5 (alcohol dehydrogenase 5 (class III), chi polypeptide)
- GRN (granulin precursor)
- AASS (aminoadipate-semialdehyde synthase)
- ERLIN1 (ER lipid raft associated 1)
- KRT5 (keratin 5)

Down-regulated or lower (8):
CDC14B, CLPP, ME2, IPO7, BRD3OS, CMAS, CCND3, NR3C1
